Gene set: BRD-A07932845_Methiothepin maleate_MCF7_24.0_h_10.0_um
Species: Homo sapiens
Database: Harmonizome dataset LINCS L1000 CMAP Signatures of Differentially Expressed Genes for Small Molecules
Set type: small molecule perturbation
Association: gene-small molecule associations by differential expression of gene following small molecule perturbation
Measurement: gene expression by L1000 assay

Increased expression (66):
CHI3L1, HSD17B2, 1060P11.3, CLEC5A, CALML3, IL1RN, GABRE, IRF6, LTF, ANO1, SCGB2A2, SLC5A6, SLPI, GALNT3, SERPINA5, COL6A2, GOLM1, HAB1, LAMP1, HLA-B, CRISP3, APP, CCND2, COL15A1, TFAP2B,
DPEP1, CST6, MMP11, BHLHE41, ZNF586, KRT6B, KLK5, ZFP36L2, NRP1, ZFP36L1, SOX9, RBP1, SCGB1D2, RNF128, RAB2A, PLAU, JUN, TXNIP, TCF7L2, GABRP, CAPN2, S100A9, HOMER3, LPAR6, H1-0,
S100A8, COL1A2, MEX3D, AKAP12, LGALS1, PERP, SRSF5, DSP, ID4, CALR, GATM, SFRP1, DEPP1, H2BC8, FN1, SPRR3

Decreased expression (163):
ACTN1, ADI1, AGO3, AGR2, ALCAM, AMD1, APPBP2, AQP3, ARPP19, ATP2B1, ATP6V0E1, BIRC5, C6orf62, CA12, CBX1, CCND3, CCNG1, CD69, CEACAM5, CEP15, CLU, COCH, COX11, CP, CRYAB,
CSK, CTH, CXCL14, CXCL9, CYFIP2, CYTL1, DARS1, DCK, DCLK1, DDX42, DLD, DLEU1, DMXL2, DNAJB1, DNAJC12, DNAJC2, EBAG9, EED, EIF5A, EIF5B, ENOPH1, ERBB3, F12, FANCI, FERMT2,
FKBP3, G3BP2, GET1, GGH, GHITM, GPX3, GRB14, GRSF1, HACD2, HEXIM1, HIPK1, HNRNPH1, HOXD1, HSPB8, HSPH1, IFRD1, IGF1R, IVNS1ABP, KIF2C, KPNB1, KYNU, LGALS3BP, LSM6, LUC7L3, LXN,
MAD2L1, MAPK1IP1L, MARCKS, MET, METTL5, MGLL, MOAP1, MOB1A, MRPL19, MSH6, MTHFD2, MUC1, NKTR, NR4A2, NUP62, OLFM1, PAPSS2, PBK, PCK2, PDGFC, PHF20, PLAC8, POLG2, PRKACB, PRKAR2B,
PRKCD, PRPF4, PRPS2, PTGDS, PTP4A1, PTP4A2, RAB40B, RABGGTB, RBM3, RCHY1, RCN1, RDH14, RETREG1, RNF138, RPL36AL, RPL37A, RPS27L, RPS6KA3, RPS6KB1, RRM1, RRP1B, SAR1A, SF1, SFPQ, SLC25A4,
SLC7A1, SLC7A11, SMS, SMURF2, SOD2, SPATA20, SRSF11, STOM, TARBP1, TBC1D16, TGFBR2, THBS1, THUMPD1, TMEM106B, TOB1, TOMM20, TOP2A, TRAF5, TRAK2, TSNAX, TSPAN12, TSPAN13, TSPAN31, TSPYL1, TSPYL5,
TUBD1, TYMS, UBE2B, UBE2G2, USP1, USP33, WDR3, WSB2, WWP1, ZFAND1, ZMYM2, ZMYND8, ZNHIT6
